LJP008 A375 24H-belinostat-3.33
Homo sapiens, Enrichr library LINCS L1000 Chem Pert

Set type: genes differentially expressed after treatment with a drug or compound
Resource: https://clue.io/

Up-regulated or higher (167):
UGCG, DNAJB2, PRSS3, GATM, FBLN5, ANO10, PDK4, CADM1, ABCC3, CPD, ORMDL2, CBLB, CYBA, MEF2C, ACBD3, ENPP1, CHMP1B, MPC2, RRAD, SERPINA5, PBXIP1, MXRA7, AHNAK2, POR, ITM2A,
EMP2, MMD, ARHGAP29, NEU1, VAT1, PCDH9, MAF, PLA2G2A, NME7, PID1, LGALS3, TCL1A, FABP4, TOMM70, LBH, DUSP10, HP, CHIC2, CHI3L1, SKIC2, GATA6, ZMAT3, TXNL4B, DSTN, GSTM3,
CAP1, ENPP4, SOX9, SPON1, CD55, IL6ST, TM4SF1, DUSP5, SRC, ATF3, CCNA1, TNFRSF11B, ALDOC, ADH1B, AQP1, RBKS, CYB5R1, ARID5B, MSMO1, IRS1, BEX4, POLD4, HOOK2, MGST3, SMAD3,
SPIB, CORO1A, RBP1, SPINK2, PLAAT3, HOMER1, MVP, TPD52L1, MMP1, UCHL1, LRBA, CXCL12, NPC1, AKAP12, SAT1, TUBB2B, PEG10, RARRES1, LGMN, ZFP36, JPT1, RBP4, CHMP2A, S100P, EPHX1,
PECAM1, GJA1, GLRX, NHERF1, ABHD2, RHOB, NR4A3, GM2A, HEBP2, SKAP2, TUBA4A, GSN, OLFM4, MAN1A1, GPX3, HSD17B8, DAAM1, DUSP1, PRKAR2B, GABARAPL2, ATP1B1, G0S2, CLU, RAB11FIP1, NFIL3,
AREG, PLIN2, ADIRF, CRIP2, CAB39, RUBCNL, THBD, GPD1L, ADGRG2, AFTPH, LIPA, CHI3L2, SNN, AKR1B10, TSPAN13, MAN2B1, CARMIL1, UCP2, FUCA1, ARPP21, FILIP1L, HMOX1, ISG15, CD24, SPATA2L,
NDRG1, G6PD, AGT, GSTA4, PRSS2, SPTBN1, EZR, BTG1, PRR7, PEG3, TUBB2A, IFI6, BZW2, P4HA2, CREG1, CA2, SCGB1A1

Down-regulated or lower (112):
ADI1, AKAP8, ALDH5A1, ASPN, ATF5, BCHE, BCLAF1, C2CD5, CCNA2, CCND1, CCNE2, CDC25A, CDC6, CLEC2B, CLIC2, COL4A1, COL4A2, COL4A5, COL4A6, CRELD2, DCTD, DEK, DLG5, DNAJC9, DUT,
ECPAS, ELANE, ERBB3, FEN1, FKBP11, FOLH1, FOSL1, FOXM1, FXYD3, FZD5, GOLM1, GRWD1, GSAP, GUSBP11, H2BC8, HDGFL3, HINT1, HMGB2, HOPX, HOXB2, HOXB6, HOXB7, HSPA8, IFI16, IFITM2,
IFITM3, IGFBP7, IGHD, IGKC, IGL, IGLL3P, IGLV2-23, ITGB5, JADE2, JCHAIN, KIF5B, KLK10, KRT17, KRT5, LAMB1, LGR5, LTF, MAFF, MCM10, MCM2, MCM3, MECOM, MEIS2, MOK, NID1,
NOL3, NREP, NSMAF, NVL, OBSL1, PBK, PCBD1, PCLAF, PIP, PLAGL1, PLXNA1, PSMB8, PTPN3, PTPRZ1, RAD51AP1, RAP1GAP2, RCC1, RCN1, SCUBE2, SERPINH1, SLC20A1, SNX10, SPARC, SPINK5, SRSF7,
TFDP1, TGFB1I1, TLCD3A, TLR4, TMF1, TMPO, TUSC3, TYMS, XIST, YME1L1, ZMYND11, ZNF395
